# CPC013 PC3 6H-stock1s-03920-10.0

Organism: Homo sapiens
Source: Enrichr library LINCS L1000 Chem Pert
Set type: genes differentially expressed after treatment with a drug or compound
Resource: https://clue.io/

Up-regulated or higher (25):
- ALOX5AP (arachidonate 5-lipoxygenase activating protein)
- PTK2B (protein tyrosine kinase 2 beta)
- ADAM22 (ADAM metallopeptidase domain 22)
- C10orf95 (chromosome 10 open reading frame 95)
- A4GALT (alpha 1,4-galactosyltransferase (P1PK blood group))
- ADCY2 (adenylate cyclase 2)
- VAV3 (vav guanine nucleotide exchange factor 3)
- TGM1 (transglutaminase 1)
- CRY2 (cryptochrome circadian regulator 2)
- ASS1 (argininosuccinate synthase 1)
- HEXIM1 (HEXIM P-TEFb complex subunit 1)
- SMC1A (structural maintenance of chromosomes 1A)
- GYS1 (glycogen synthase 1)
- BCR (BCR activator of RhoGEF and GTPase)
- MSX1 (msh homeobox 1)
- APOE (apolipoprotein E)
- IGFBP1 (insulin like growth factor binding protein 1)
- APBB2 (amyloid beta precursor protein binding family B member 2)
- DICER1 (dicer 1, ribonuclease III)
- ADH5 (alcohol dehydrogenase 5 (class III), chi polypeptide)
- TAF4 (TATA-box binding protein associated factor 4)
- SLC27A3 (solute carrier family 27 member 3)
- PIP4K2C (phosphatidylinositol-5-phosphate 4-kinase type 2 gamma)
- NOS2 (nitric oxide synthase 2)
- ADSS2 (adenylosuccinate synthase 2)

Down-regulated or lower (12):
- AMDHD2 (amidohydrolase domain containing 2)
- CROCCP3 (CROCC pseudogene 3)
- SNHG20 (small nucleolar RNA host gene 20)
- CAPN6 (calpain 6)
- PIK3R3 (phosphoinositide-3-kinase regulatory subunit 3)
- CCKBR (cholecystokinin B receptor)
- ETAA1 (ETAA1 activator of ATR kinase)
- GYG2 (glycogenin 2)
- CDC42BPA (CDC42 binding protein kinase alpha)
- SEC63 (SEC63 protein translocation regulator)
- DENR (density regulated re-initiation and release factor)
- MAPKAPK2 (MAPK activated protein kinase 2)
